CPC017 MCF7 6H-lawsone-10.0
Homo sapiens, Enrichr library LINCS L1000 Chem Pert

Set type: genes differentially expressed after treatment with a drug or compound
Resource: https://clue.io/

Up-regulated or higher (14):
- CCND2 (cyclin D2)
- CDC45 (cell division cycle 45)
- ARHGAP11A (Rho GTPase activating protein 11A)
- CACNA1I (calcium voltage-gated channel subunit alpha1 I)
- TADA3 (transcriptional adaptor 3)
- PTK2B (protein tyrosine kinase 2 beta)
- ATP2B1 (ATPase plasma membrane Ca2+ transporting 1)
- MTCL1 (microtubule crosslinking factor 1)
- FTSJ1 (FtsJ RNA 2'-O-methyltransferase 1)
- BPIFA1 (BPI fold containing family A member 1)
- ATP5MJ (ATP synthase membrane subunit j)
- ACAA2 (acetyl-CoA acyltransferase 2)
- GFUS (GDP-L-fucose synthase)
- CDV3 (CDV3 homolog)

Down-regulated or lower (19):
ATN1, GUF1, LCN2, ATG12, HBB, HAB1, TCF3, NUCB1, ARHGAP33, CALCRL, CCL17, BCLAF1, CDK16, EIF5A, ABHD5, PTPRC, CLEC7A, ARHGAP35, RAB11FIP2
